LJP009 A549 24H-RAF 265-1.11
Homo sapiens, Enrichr library LINCS L1000 Chem Pert

Set type: genes differentially expressed after treatment with a drug or compound
Resource: https://clue.io/

Up-regulated or higher (12):
ALCAM, ASNS, CCL20, CSTA, MAGEA3, MAGEA6, PCK2, PHGDH, PSAT1, SLC7A11, TSC22D3, TSPAN4

Down-regulated or lower (1):
- AHNAK2 (AHNAK nucleoprotein 2)
